Organism: Homo sapiens
Source: Harmonizome dataset NIBR DRUG-seq U2OS MoA Box Gene Expression Profiles
Set type: drug perturbation
Association: gene-drug perturbation associations by differential expression of gene following drug perturbation
Measurement: gene expression by RNA-seq

Increased expression (20):
APRT MDK NDUFAF3 RPL18 PYCR1 FKBP1A RPS5 RPS18 SLC25A6 CTSD C12orf57 EIF4EBP1 TIMM44 MRPL13 IMPDH2 DNPH1 C19orf33 ABHD14B RPL28 TIMM17B

Decreased expression (17):
TPM1, FSTL1, HNRNPDL, YWHAQ, RRM2, PPP1CC, EIF3M, KLK6, GGH, CLPTM1L, SKP1, TUBA1B, COX6C, CNN3, RPS20, AZIN1, ACTG1

Gene set: CA-64-LT35_10uM
Dose=10uM, N-(3-bromo-4-methylphenyl)-4-(pyridin-4-ylmethyl)phthalazin-1-amine, VEGFR-2 (FLK-1/KDR) Inhibitors;Angiogenesis Inhibitors;Inhibitors of Signal Transduction Pathways targeting KDR (Novartis, 6918616)
Link: https://pubchem.ncbi.nlm.nih.gov/compound/6918616
